# HINFP

Organism: Homo sapiens
Source: Harmonizome dataset CM4AI KOLF21J CRISPRi Gene Perturbation Atlas
Set type: gene perturbation
Association: gene-gene perturbation associations by differential expression of gene A following perturbation of gene B
Measurement: gene expression by RNA-seq

histone H4 transcription factor. This gene encodes a transcription factor that interacts with methyl-CpG-binding protein-2 (MBD2), a component of the MeCP1 histone deacetylase (HDAC) complex, and plays a role in DNA methylation and transcription repression. Alternatively spliced transcript variants have been found for this gene.[provided by RefSeq, Aug 2011] (NCBI Entrez Gene Database, 25988)

Increased expression (714):
KBTBD7, RPP30, HSBP1, TCF15, ZDHHC24, RMND5B, MTMR10, ID2, MIS12, ZIK1, ACADSB, OS9, TES, COG4, GTF2H2C, TMEM208, IFRD1, CDRT4, NABP2, C5orf34, SNTB2, NCS1, ABCB4, SHTN1, FLII,
HADH, GPAA1, C2orf42, PGAP3, YEATS4, SLC31A1, SNX4, BAP1, C5orf15, CDC25A, SLC25A11, SCARB1, DEGS1, LACTB, THAP9, NXPH1, ADAMTS8, MECP2, RNF157, CRY1, DNM3, NPHP3, GABRP, GLS2, ADAMTS2,
ZNF280B, ACTC1, FAABTP, SCN10A, VPS52, CDC37L1, CTH, UBE3B, UTP23, TBC1D17, RCC1, PIK3R2, BBS7, ABT1, BBS2, FNTB, BID, NETO1, B4GALNT4, SLC38A6, FAM76B, TTLL7, SRGAP2B, CBY1, CYSTM1,
TIMM29, PPP1R2, COPG1, RUSF1, SCN1A, LGALS1, FZR1, MAP2K7, LIMD2, YPEL5, CDIP1, OTUD5, DDX42, ESCO2, H2AZ1, AKAP19, LHFPL6, ZNF704, PC, STX5, DNASE1, GALR1, ANKRD45, KRIT1, AMMECR1,
TRABD2A, SKIC8, RPS20, RPSA2, R3HCC1L, DGCR8, MXI1, KIAA0319L, BCAS4, HIRA, DZIP1L, RCBTB1, SORD, WDR70, STRIP1, NQO1, PUS1, SERINC3, DHPS, PROCA1, CCNE2, SYNGR3, RNF212B, PLAGL1, PPP1R1A,
ADGRE2, TDRKH, SLC5A6, RP1L1, S100A4, COLEC11, SACK1H, RPGR, SARS2, AOX1, SEZ6, PPARD, DPPA2, MCOLN3, PCDHB5, TINAGL1, GAK, BCHE, RGS7BP, SCO2, LYST, WFS1, CREBL2, MOV10, CEP290,
PDLIM4, ANKRD29, SPSB4, PLIN2, HGS, PLK4, EHD3, HENMT1, NFKBIL1, PRTG, IRS1, LBH, IRS4, TSC22D4, MED15, MED16, PLSCR4, SLC30A3, SLC2A12, RSPO2, PCDH1, SIRT2, PLXNB1, TRIM73, HEXB,
CEPT1, MNS1, FBLN2, CYLD, VAMP3, NDUFA9, CCDC85C, LIPT2, LZTFL1, CXCL5, PLXNB2, USP51, CSMD1, KIAA0930, PSMC2, LEFTY1, EDEM1, NME9, FREM3, ZNF37A, HAUS3, COLGALT2, RPS6KA4, MOGAT1, ANKRD18A,
CABLES2, TUBB4A, TRAF3IP2, SLC16A3, NLRP10, ZNF616, SMIM10L2B, SLC15A1, KCNJ6, PEX19, RNF41, IL17RE, PTGES3L, REPS2, CANT1, TMEM214, IQCH, VCPIP1, ABCC10, SLC1A4, SLC1A6, LEAP2, GSG1L, PAN2, SUOX,
MALRD1, STMN2, BCAM, GBGT1, ADGRG5, FAM185A, CADM4, WDR83OS, JRK, NEURL2, NBPF15, RFXANK, FYTTD1, METTL4, PCSK1N, PTK2B, KIFAP3, VPS33B, VPS33A, MDK, ADORA2A, MFSD8, HSPA2, LIFR, SFT2D3,
NOSTRIN, PRPF40B, BCL11B, GORAB, GPX3, DNAAF11, ENTREP3, CARMIL3, VPS50, CATSPERE, MATCAP1, NALF2, METTL25B, CENPVL3, H2BC15, H3C12, LOC122455342, TMA7B, C19orf85, B4GAT1-DT, RMP24, H2BC9, MTSS2, RCAN1, KIF13B,
HPS6, EFNB3, RIOX1, NSMCE3, CARMIL2, RETREG2, RTL8B, PRUNE1, CRYBG2, CZIB, DMAC2, SEPTIN1, RXYLT1, ZUP1, SLC67A2, THSD7B, ZBTB6, MDP1, ERBB4, SMPDL3B, C1orf216, SPDYE5, ZNF845, PCOLCE, CPED1,
CPNE7, ZDHHC12, COL10A1, IZUMO2, RILP, RTCA, SYNJ2, PCDHA5, SLC22A15, ME1, RNF217, C7orf25, NR3C1, SOX9, HECA, PRTFDC1, ABCC8, ENPP5, HRH2, GGCX, EIF2B1, TMEM145, ZMAT1, LOX, GPR3,
AKAP5, SLC16A5, RRAGC, PTPRN, GUCY1A2, RNF26, ERVH48-1, MYT1, CRACR2A, APOLD1, ORC1, PIK3CB, RNF103, C2, HIF1AN, SOCS2, DDX11, TRIP13, MYOCD, RAI14, COG6, ZNF777, MBD6, CCDC15, DDX19B,
CCNG2, PRRG4, PRRG2, RAB11FIP5, SUB1, NUBP2, COL6A6, SGSM1, PRKCQ, FAM162B, SAT2, TIPE3, ZNF778, PINLYP, TMEM127, PCDH10, ERICH6B, ZSCAN12, JAK3, C1orf159, MAP3K10, ZNF548, RARB, AMOTL2, TPGS1,
RAB22A, SALL3, ZNF785, RHOT2, CLTCL1, MEN1, ERMAP, KDM4D, POLR3C, PCDH18, THAP1, ZNF142, RASGRP2, CCDC181, RAB29, HCLS1, PREB, LOC728743, CCDC24, PSKH1, PROSER2, FAM193B, TADA1, POLR3F, PRSS8,
PXMP2, DLL1, SAP130, MBOAT1, FICD, MORC2, ACBD7, MRPL48, NEK7, NCR3LG1, SKAP2, MEMO1, FBXL3, FEZF1, DOC2B, SUFU, ONECUT1, INSC, MATN2, CCDC159, AQP3, MAMDC2, GANC, ZNF546, SLC13A4,
ZNF709, DLGAP3, GRINA, DENND4A, RFX2, SBDS, FIGNL2, ZSCAN1, PLSCR1, LRRC49, ELN, TRAPPC6B, NOTCH1, CHMP6, PGPEP1, GCHFR, TRIM8, CYTH2, DCX, LYPD3, PTPN14, MLYCD, IFI30, SOS2, GTF2H4,
BLOC1S6, NADK2, KLHL14, KLHL11, SUPV3L1, LPAR1, GCNT4, CCDC172, LNPEP, SYT9, SAP30, NKAIN2, RNF170, ADAM15, TMC5, MCCC1, GLT8D2, RAB6B, CRYZL1, SLC35F2, CBLL1, FBN3, FUOM, SNCAIP, RAD54L,
HERC6, LRRC14, FAM111B, RHBDL1, ZNF595, GALNS, NPY1R, PCDHA12, EMILIN3, SHARPIN, PTGR2, CHKB, LIN7C, APOBEC2, GFM1, UBALD2, TMEM185B, NID1, OSTM1, FUT2, RPRML, SDS, TSPYL5, TSPYL2, MORN4,
RRP8, PPIC, DCPS, EPHA1, COL9A1, TSR2, NFATC4, NDUFAF3, SLIT1, MED8, MED9, R3HDM4, KAT2B, UEVLD, TRAF3, TRAF6, DYRK4, DHRS2, DHRS3, PPP4R1, MAP3K4, MARVELD1, ST8SIA6, LKAAEAR1, ZFP30,
LGALSL, DNAJB4, CD109, PSMA4, GSTO1, SLC22A5, PPP1R36, USH2A, PPP1R12C, TNS2, ALG14, COX14, EGLN1, DNAH9, GDAP1L1, WDR25, SAXO2, NPW, TP53TG5, KIAA1191, CLCN7, CLCN5, TSHZ3, TERF2, PRDM14,
GRPEL2, NOVA2, PDHX, SLC44A5, COQ9, MFAP3L, ACTR5, NPIPA1, ATP1A1, TCEAL7, TCEAL3, MIF4GD, DHX34, C9orf85, GPA33, CLN6, ABCA7, NBEAL2, VLDLR, HSPBAP1, RNF32, RNF31, INTS2, MINK1, GYS1,
IKZF4, PSMA2, KCNH2, GOLT1B, USO1, COL5A3, RADIL, PRRX2, ARMCX4, GXYLT1, DAZAP2, EIF4E3, PRSS50, CHRM2, NRN1L, PTPN3, ZNF677, CSPG5, TSPAN33, MTG2, PPCS, SFI1, BCKDK, CARD8, CD82,
FRS3, AK2, SLITRK5, ZNF536, ADGRF3, BCAS3, TANK, B4GALT1, PDIA6, YY1, LAMC1, SLC16A10, ICE2, ILF2, PPP3CA, CACNB2, CERS4, HS3ST5, PSMA5, EBPL, MAPRE1, ENO1, RIF1, PHTF1, LSM8,
CNMD, WTAP, QSER1, USP37, PTPDC1, BEND7, TBK1, SHLD1, TCFL5, ZFP42, ALPK3, NANP, CLCN6, LIMD1, NAPB, HLCS, PLOD3, CRCP, ADPRS, PIGQ, H2AC14, ROBO3, TMEM218, TESMIN, PHRF1,
WDR76, MTR, DOHH, TWF2, MRPL55, MTFR1, OXLD1, KIF17, OTUD7A, SMTN, SPINT2, NFRKB, FAHD2B, SYT16, ZDHHC9, ZC3H8, NDUFAF1, DUSP14, PRKCG, MTMR7, ARG2, HEBP1, ERVK3-1, CIAO1, PHF8,
MSRA, TRIOBP, PGGT1B, ACAD9, RSAD1, CRIP3, CA5B, ARMCX5, KBTBD4, KIF5A, RAB6A, TXN, DENND1A, NOP58, RAD54L2, PSMA6, TSR1, SMARCAD1, PIAS1, ESYT2, QARS1, RPL17, ARMC9, AIG1, RPS2,
TALDO1, EIF4EBP1, PSMB4, AARS1, BTBD7, RPAP2, PDCD2L, ATRX, UCHL1, HDAC8, OSBP2, CDT1, GLMN, TUBB

Decreased expression (241):
TUBGCP3, DPH6, GLCCI1, HMMR, ATP2A2, DNTTIP2, XYLT1, RABGEF1, FIGN, GFM2, EIF4A3, SPRY1, BRWD3, PIP5K1A, RTCB, MFF, UCKL1, C1GALT1, SCML2, ZNRF2, SERINC1, DGKH, TGFBR1, NDUFV1, CAMK2G,
DNAAF2, FAM107B, HCFC1, ATAD2B, ANKRD9, JPH4, ZNF317, TCF25, XRN1, SPTLC2, ZNF407, MPV17, KIF15, GIT2, NUCB1, PAGR1, FAM199X, SNX27, CEP85L, TMED7, EIF2B3, EML2, PIBF1, MAP3K20, VAT1,
RNF213, DPH5, EXOSC10, LRRC37B, BTG1, ZFYVE9, DPM3, HTATIP2, ZNF850, PUM3, PDLIM2, CACNA2D2, CLN8, NUBPL, ZNF771, ARHGAP1, ZNF235, MAPK8IP3, HUNK, CCNB2, SPINK5, MRPL54, WDR82, LRP12, ATP1A2,
CLCN3, EMC2, VPS4B, GRIN2A, SYNDIG1, SUGP2, STX6, TSC2, JOSD1, TTLL5, ZGRF1, ALCAM, BLOC1S2, MED20, MSRB1, ATP13A3, UQCC6, CRYBG1, HERC1, STIM1, PTPN21, DAAM1, LRCH2, IL3RA, FBXO46,
RMDN1, WDR5, CCNDBP1, MOSMO, FAM20A, EXT2, ARL3, INTS11, SMIM29, CAVIN4, BICDL1, SEPTIN6, NKAIN1, ZBTB7A, HAGH, CASTOR2, TNNT1, NEMP1, EMSY, TUT7, ZNF493, WDR46, SMAGP, C11orf68, FNIP1,
C1orf122, CREM, ZNF385B, ZXDC, TIMM10, SLC9A7, GREB1, NDUFC1, FANCF, ZNF738, EVC2, CD320, HSPA13, DDX31, NSG1, MTRF1, NSUN7, NRARP, HSDL2, PLSCR3, PYCARD, TRABD, RSL1D1, TSC22D2, TPBG,
ZC3HAV1, BICRAL, SYT14, POLD3, FMNL2, VPS54, E2F3, LPCAT3, ZFAND5, DYNC1LI2, SDCCAG8, GOPC, ARLN, CDKAL1, DCAF17, ZNF277, FRYL, MRPS26, MRFAP1L1, SESTD1, LATS1, JUP, TIMM44, KCTD3, RAB3GAP2,
MTCH1, KLRG1, PRKD1, SUPT4H1, CENPK, PFKM, MAP4K3, BRD3, SMNDC1, PMM2, MYH9, CDCA7L, SLC7A3, SIPA1L1, CNOT10, SUN1, THOC6, NIN, GOSR2, COA7, DEPDC5, CACNB4, GNB2, DDB2, DCUN1D4,
ANP32A, ZNF680, DNA2, NIPBL, AURKAIP1, EXOC6B, H1-4, TPR, ORMDL2, NDUFS6, PPIG, CGN, MICAL3, USP47, CDC34, RAB1A, ATIC, VPS35, COL18A1, HELLS, ARHGEF18, SUCLA2, ZCCHC2, KALRN, PPCDC,
MKI67, FGFR4, NR1D2, PDE3A, PTGES2, DIPK1B, WDR19, C3orf38, AHCTF1, RLF, SETX, AIDA, SKP2, PURG, FBXL18, TMEM97
